Organism: Homo sapiens
Source: Enrichr library LINCS L1000 Chem Pert
Set type: genes differentially expressed after treatment with a drug or compound
Resource: https://clue.io/

Up-regulated or higher (100):
DOCK9, KRIT1, CALU, SMYD3, KRAS, A4GALT, TALDO1, GABPB1, CAMK2B, ARID4B, ISOC1, KCND3, CCDC30, TANC2, ATP2A3, IGF1R, ATP6V0A2, PRR5, DBI, INO80B, FTSJ1, TM4SF1, MARS1, SRCAP, DEFB1,
MRPS2, ZSWIM8, ABI3BP, INTS9, CACNA1D, COCH, NBR1, DDAH1, CD4, HLA-DOA, NOX4, MICALL1, MPP3, ANAPC5, NCR3, HUS1, ACAA2, HUNK, MTMR7, KCNK5, FERMT2, CYBB, BRD3OS, AAK1, ATP9A,
GNB5, BICD2, XPNPEP2, MT1G, POLR2I, TRPM3, PTPN21, OSBPL7, SERPINA6, DOCK6, MEIS3P1, CPA2, XK, MAP2K2, ATP6V0A1, MFNG, PRPF18, KCNS3, HDGFL3, H2BC8, NCR1, CCND2, RASGRP2, INHBE, SFRP1,
IGFBP1, ARHGEF17, MOCS2, NOS2, SOX4, SYT5, MAPRE3, CRTAP, ABI2, ALDH3A2, DNMT1, TCF12, KIF17, CAD, CALY, HTR5A, CDK10, LDLRAP1, CLCNKB, PIGF, SNHG20, ANK2, GATA2, CCR1, KIF15

Down-regulated or lower (78):
- ABHD2 (abhydrolase domain containing 2, acylglycerol lipase)
- ABHD4 (abhydrolase domain containing 4, N-acyl phospholipase B)
- AHNAK (AHNAK nucleoprotein)
- ALDH6A1 (aldehyde dehydrogenase 6 family member A1)
- ALX3 (ALX homeobox 3)
- ANKRA2 (ankyrin repeat family A member 2)
- AP1M2 (adaptor related protein complex 1 subunit mu 2)
- ARHGAP15 (Rho GTPase activating protein 15)
- ARPP19 (cAMP regulated phosphoprotein 19)
- ATG3 (autophagy related 3)
- ATP6V0A2 (ATPase H+ transporting V0 subunit a2)
- ATXN7L1 (ataxin 7 like 1)
- CACNB1 (calcium voltage-gated channel auxiliary subunit beta 1)
- CADM4 (cell adhesion molecule 4)
- CALCB (calcitonin related polypeptide beta)
- CASP10 (caspase 10)
- CCDC33 (coiled-coil domain containing 33)
- CCDC40 (coiled-coil domain 40 molecular ruler complex subunit)
- CCL19 (C-C motif chemokine ligand 19)
- CENPM (centromere protein M)
- CGRRF1 (cell growth regulator with ring finger domain 1)
- CHD3 (chromodomain helicase DNA binding protein 3)
- CHKA (choline kinase alpha)
- CHRNG (cholinergic receptor nicotinic gamma subunit)
- CIB2 (calcium and integrin binding family member 2)
- CLCA1 (chloride channel accessory 1)
- COL8A1 (collagen type VIII alpha 1 chain)
- COPB2 (coat protein complex I subunit beta 2)
- CREBBP (CREB binding lysine acetyltransferase)
- CRYZ (crystallin zeta)
- DAXX (death domain associated protein)
- DEPDC1 (DEP domain containing 1)
- DHRS2 (dehydrogenase/reductase 2)
- DIAPH2-AS1 (DIAPH2 antisense RNA 1)
- DKC1 (dyskerin pseudouridine synthase 1)
- DNAJA2 (DnaJ heat shock protein family (Hsp40) member A2)
- DNAJC1 (DnaJ heat shock protein family (Hsp40) member C1)
- DNAJC4 (DnaJ heat shock protein family (Hsp40) member C4)
- DOCK6 (dedicator of cytokinesis 6)
- DPT (dermatopontin)
- DPYD (dihydropyrimidine dehydrogenase)
- DSP (desmoplakin)
- DTNB (dystrobrevin beta)
- EIF4EBP1 (eukaryotic translation initiation factor 4E binding protein 1)
- ELK4 (ETS transcription factor ELK4)
- EPHA7 (EPH receptor A7)
- EPS8L2 (EPS8 signaling adaptor L2)
- ESRRA (estrogen related receptor alpha)
- FPGS (folylpolyglutamate synthase)
- GATA3 (GATA binding protein 3)
- GNG11 (G protein subunit gamma 11)
- GPATCH8 (G-patch domain containing 8)
- GPD2 (glycerol-3-phosphate dehydrogenase 2)
- HADH (hydroxyacyl-CoA dehydrogenase)
- HHEX (hematopoietically expressed homeobox)
- IDH3A (isocitrate dehydrogenase (NAD(+)) 3 catalytic subunit alpha)
- IFNA2 (interferon alpha 2)
- IFRD2 (interferon related developmental regulator 2)
- IGL (immunoglobulin lambda locus)
- INPP4B (inositol polyphosphate-4-phosphatase type II B)
- KXD1 (KxDL motif containing 1)
- LARP1 (La ribonucleoprotein 1, translational regulator)
- MBNL1 (muscleblind like splicing regulator 1)
- NOLC1 (nucleolar and coiled-body phosphoprotein 1)
- NQO1 (NAD(P)H quinone dehydrogenase 1)
- P2RY14 (purinergic receptor P2Y14)
- PSMC6 (proteasome 26S subunit, ATPase 6)
- PSMG1 (proteasome assembly chaperone 1)
- RAP1GAP (RAP1 GTPase activating protein)
- RFC2 (replication factor C subunit 2)
- SGCB (sarcoglycan beta)
- SH3BP5 (SH3 domain binding protein 5)
- SHB (SH2 domain containing adaptor protein B)
- STK25 (serine/threonine kinase 25)
- TLR4 (toll like receptor 4)
- TRMT5 (tRNA methyltransferase 5)
- UGDH (UDP-glucose 6-dehydrogenase)
- WIPF2 (WAS/WASL interacting protein family member 2)

Gene set: CPC014 HCC515 6H-z2777-10.0
